CPC010 HCC515 6H-BRD-K85853281-10.0
Homo sapiens, Enrichr library LINCS L1000 Chem Pert

Set type: genes differentially expressed after treatment with a drug or compound
Resource: https://clue.io/

Up-regulated or higher (71):
ADAM18, ALDH3A2, ALDOA, APOBEC3A, ARHGAP19, ARHGAP22, ATP5MJ, ATP6V0B, B9D2, BBIP1, BCL6, CBLB, CD93, CDC14A, CDK10, CELSR3, CHCHD7, CLEC1B, CLTB, COL4A3, CTDP1, CYP1A2, DICER1, DNAJC6, DOCK6,
DTNA, ECEL1, ERBIN, GCLC, GJB3, HAVCR1, HSBP1, HSPA1L, HTR5A, IDH3B, IER3IP1, IFNGR1, IGHM, IL22RA1, INF2, ITGB4, JUN, KRT13, LIG3, NOS2, NR0B1, NR0B2, NRP1, NRXN2, NSUN6,
OAZ2, OLFML2B, PDE4DIP, PPAN, PPFIBP2, PPIA, PROM1, PTGDR, PTPN22, RENBP, RIPOR1, SCYL3, SMARCA4, SPDL1, ST3GAL5, ST8SIA3, TAF1D, TGFB2, TGM2, ZNF512B, ZSCAN18

Down-regulated or lower (151):
AASS, ABCA5, ABCA6, ABCD2, ABLIM1, ACAA1, ADAM11, ADCK2, ADH5, AIPL1, ALX3, AMACR, AMDHD2, ANGPTL2, ANKRD10, ANXA11, AP3S2, APBB2, APEH, AQP1, ARG2, ARHGAP28, ARHGAP35, ARID3B, ARID5B,
ARPC2, ARSB, ARSD, ASIC2, ASMT, ATF4, ATXN7L1, AURKA, BAP1, BCR, BHLHE40, BNIP3L, C6orf62, CA4, CALU, CAMK1G, CARMIL1, CASKIN2, CASP10, CASP3, CASP6, CBR3, CCDC33, CCDC40, CCKBR,
CCL5, CCN2, CCR2, CCR9, CCT8, CHTOP, CIAO3, CLDN7, COL9A2, CREB1, CRHR1, CRIM1, CSF3, CSH1, CSTB, CSTF1, CSTF2T, CTF1, CTRL, CWH43, CYLD, CYP27B1, DAP, DDIT4, DDX39A,
DMAC2L, DNAJA3, DPYSL3, DSC3, ECHDC1, EGFR, ELAVL1, ERAP1, ESR1, FAIM, FAM13A, FAM149B1, FDFT1, FGFR2, FLAD1, FLJ42627, FLOT1, FOXC2, FUT3, FUT7, GABRA4, GALNS, GJB1, GRM5, H4C5,
HAND2, HBS1L, HCFC2, HDAC6, HDGFL3, HEMK1, HFE, HGD, HIVEP2, HLA-C, HNRNPH2, HSD17B11, ICAM1, JADE2, JMJD6, JPT2, KAT6A, KHDC4, KIF14, KLHL21, LINC00588, LIPA, LSM14A, MAP2K5, MNAT1,
NNT, NOP16, OR2W1, OXA1L, PHKB, PLSCR3, PPIC, PPIL2, PPP1R14B, PSIP1, PSMD9, PSPH, RAC2, REG1CP, RPIA, SH3BP5, SLC22A1, SLC35A1, SMNDC1, SOX11, STAT5B, STUB1, TMCO1, VAPB, WASHC5,
ZNF586
